Organism: Homo sapiens
Source: Enrichr library LINCS L1000 Chem Pert Consensus Sigs
Set type: genes differentially expressed after treatment with a drug or compound
Resource: https://maayanlab.cloud/sigcom-lincs/#/Download

Up-regulated or higher (244):
NKX3-1, LTF, IFITM2, COL15A1, THBS1, SORBS3, EXOC5, TARP, BTG3, MT2A, FOXC1, TKTL1, SLC39A8, PRDX2, CD3D, AK1, SIRPG, MT1G, TSPAN4, OLR1, NFATC3, PECR, ADGRA3, NR2F2, ARMCX1,
MT1F, CLU, RCBTB2, GRB14, CSGALNACT1, RGCC, CXCL5, SDC2, UBE2E3, SLC4A1, SLC37A4, TCF7L2, SGPP1, PTER, JADE3, CLDN1, FBN1, SMARCA1, CDKN2C, AMIGO2, HOXD3, CCNE2, RBPJ, GAS6, CCL18,
PPARG, VTCN1, WWC2, ZWILCH, KHDRBS3, ADGRG6, CFD, MT1E, LAP3, PTPN14, HIRIP3, LPXN, DSE, COBL, HACD1, SELENBP1, MAP4K4, RDX, FCGR2B, TBC1D9, USP13, MPP1, DSP, ELL2, LPAR6,
CDC20, ELF5, GNA13, ACAA2, AQP9, KCNJ15, BRINP3, KRT17, CETN2, CSTA, DIXDC1, TFG, MAOB, GBA3, CYP2C8, NPIPB3, PRSS21, FHOD3, KRT14, MYBL1, MTM1, NR3C1, SKAP1, LEFTY1, RTL8C,
GPM6B, AVPI1, MT1M, SELENOP, THBD, RPL10, TNFAIP3, GDE1, PHB2, ARRB2, ZBBX, ALDH8A1, MYO5A, PCM1, RASGRP1, TANK, STK10, PDE3B, MGST3, OSR2, GPR171, COL4A5, CD74, CCR7, PER3,
MYO1B, ENO3, BIRC3, DNAJC6, CXCL12, ABCC5, GIMAP5, CD27, FERMT2, SPATS2L, LYZ, ATF3, KRT81, MAN1A1, SOSTDC1, EFNA1, CYP1A1, PDK4, IFITM3, PBK, SIRT3, MCL1, ACP5, NAB1, GK,
HOXC6, CRISP3, GRWD1, PRMT1, ACAT1, SRGN, NDUFAB1, LGR4, DNAJC9, ZNF91, NVL, PSMD10, EPS8L2, NPR3, SAP30, FUCA1, ADIPOQ, COG7, VAMP8, VNN1, ABCG1, RELB, ECHDC3, CD59, NR1D2,
ABCG2, TBC1D8, RASA4, BBOF1, RBP4, TNFSF10, TGFBR2, MAMLD1, KRT5, GZMA, FAIM, PTTG1IP, KIF14, F13A1, TACSTD2, DOCK4, IL6ST, POLR2I, KIF1B, KAZN, TFDP1, LMCD1, CAVIN3, DRC9, MAGT1,
IQCK, PDCD4, CHEK1, CGA, FST, ADA2, KLHL21, WDR19, IL11, ZYX, ST3GAL6, PTGES, RPS4Y1, SEC61B, ITGA6, AOX1, KCTD12, TAF9B, CTSS, ANPEP, TNIP1, MT1HL1, CD52, IFITM1, PER1,
DAXX, EPAS1, CAPNS1, MAL, DNAJB6, NLRP2, CD2, CXCL13, NOTCH1, IRX5, NRP1, MT1H, ITK, NAT1, TMEM258, CCN2, ARHGDIB, COL4A6, SERPINA5

Down-regulated or lower (247):
ABCB6, ABCC4, ABHD11, ACBD3, ADAM23, ADAM9, ADM, ADO, AEBP1, AGR2, AKR1B10, AKR1C1, AKR1C2, AKR1C3, ALDH1A1, ALDH3A1, ALDH3A2, ALDH3B2, ALOX5, ANK2, ARB2A, ARG2, ARNT2, ASPN, BCR,
BEX1, CA12, CAMK2B, CCNF, CEACAM5, CEACAM6, CEBPB, CES1, CHEK2, CHST2, CLIP3, CNTNAP2, COCH, COL5A2, COLEC12, CRABP1, CST1, CTNND1, CTSH, CXCL14, DEPP1, DIO2, DKK3, DKK4, DLX5,
DNAJA3, DPYSL3, DUSP4, DUSP6, DYNC1I1, EEF1A2, EFR3A, EGR2, EMP2, EPHA3, EPHB3, EPHX1, EPS8, EXT1, FBLN1, FBXL12, FGF1, FGG, FKBP11, FMOD, FTH1, FXYD3, G6PD, GDF15, GEM,
GGPS1, GGT1, GJA1, GPC3, GPNMB, GPX2, GRB7, GSPT2, GUCY1A1, GULP1, HDDC2, HEATR1, HEPH, HILPDA, HOMER1, HOPX, HOXA10, HP, HSD17B2, HSPB8, IFI16, IFI35, IGFBP5, IL20RA, IPO13,
KANK2, KCNE4, KDM3A, KIAA0930, KLF2, KRT19, KRT23, LAD1, LAMP5, LDHB, LEF1, LGALS3BP, LGALS4, LMO2, LMO3, LOX, LPAR1, LRP10, LRP4, LRRC17, LRRC8B, LUM, LY6E, LY96, LYN,
MAGED1, MAOA, MAP3K5, MAPK1, MBP, MDK, MEST, MINDY1, MLLT11, MLPH, MMP11, MMP12, MOXD1, MSLN, MT3, MTCL1, MTMR11, MYC, MYOF, NAV3, NDRG1, NEFM, NID1, NME3, NOTCH3,
NPAS2, NPTX2, NQO1, NRCAM, NRGN, NRN1, NSF, NTS, NUSAP1, OGN, OPN3, OXTR, PARM1, PAX5, PDGFD, PDGFRL, PFKL, PFKP, PIR, PLA1A, PLEKHM1, PLOD2, PLPPR4, PLS3, PNMA2,
POSTN, PRAME, PRSS3, PTP4A3, R3HDM1, RAB25, RAI14, RALYL, RBM34, RGS4, RGS5, RND3, ROBO1, SCG2, SCGB2A1, SCPEP1, SEMA5A, SERPINA1, SERPINE1, SH3YL1, SHOX2, SLC12A8, SLC22A17, SLC2A1, SLC35F2,
SLC7A11, SLIT2, SMYD3, SNAP25, SORD, SPARC, SPATA20, SPINK1, SPINT1, SPOCK1, SPON2, SPP1, SPRY4, SRPX2, ST6GALNAC2, STK38, STK39, SULF1, SWAP70, SYT1, TAC1, TAF2, TCF4, TCTA, TFF3,
THBS2, TIMM9, TKT, TM4SF1, TMED3, TMEM158, TMEM165, TNFRSF21, TRIM16, TRIM9, TSKU, TSPAN8, TSPO, TTLL12, TUBB2B, TWIST1, TXNRD1, UCHL1, UGDH, VEGFA, VLDLR, WSB2

Gene set: Maleic-Hydrazide
